Organism: Mus musculus
Source: Enrichr library SysMyo Muscle Gene Sets
Set type: genes differentially expressed in disease samples or models against controls
Resource: http://sys-myo.rhcloud.com/

Up-regulated or higher (153):
1110002E22Rik, 2200002D01Rik, 2310002L09Rik, Ablim3, Actn2, Actn3, Adss1, Aldh3b1, Ankrd2, Ap4s1, Apobec2, Arl6ip5, Art1, As3mt, Asb2, Atp2a2, Baiap2l1, Bin1, Cacna1s, Cacnb1, Casq1, Cav3, Cavin4, Chchd10, Chi3l1,
Ciao2b, Ckm, Col8a1, Coq9, Coro6, Cox6a2, Cox7a1, Cox8b, Cryab, Csdc2, Ctrb1, Ctsd, Ctxn3, Cystm1, Ddit4l, Dhrs7c, Dlgap4, E2f6, Eda2r, Egln3, Eno3, F2, Fam167a, Fbxw7, Fgfrl1,
Fndc5, Fst, Fxyd6, Gadd45b, Gpr20, Grtp1, H1f2, H2bc4, Hbegf, Hephl1, Herpud1, Hspb2, Hspb7, Hspb8, Htr2b, Ighm, Il1b, Inppl1, Itgb1bp2, Jph2, Kcnj12, Klf5, Klhl40, Lmcd1, Lmod2,
Lrrn1, Mamdc2, Mef2c, Mettl22, Mllt11, Mospd1, Mustn1, Mybpc1, Mybpc2, Myh2, Myh7, Myl2, Myl4, Mylk2, Myot, Myoz2, Ndrg4, Ndufb7, Nmrk2, Nrap, Ntn4, Pacsin3, Padi2, Pde2a, Pfkm,
Pgp, Plaat3, Plekhh1, Plpp7, Pmepa1, Porcn, Postn, Prkag3, Prxl2b, Psmc4, Pvalb, Rap1gap2, Rassf7, Rccd1, Reep1, Rflnb, Rgs14, Rnf11, Rrad, Ryr1, Saysd1, Scrib, Sgca, Sh3bgr, Shisa2,
Shisa4, Slc2a6, Slc4a3, Smim5, Spink4, Stk17b, Tbc1d8, Tbx15, Tcap, Tceal7, Tgfb3, Tmbim1, Tmod1, Tnc, Tpm3, Trabd2b, Traf3ip3, Trim63, Trp53inp2, Tspan13, Tuba4a, Tubb6, Txlnb, Ubac1, Ubash3b,
Unc45b, Usp2, Vamp5

Gene set: MGS1005 Murine C2C12 myotube 144h diff v 0h diff GSE16992
Study: GSE16992
